Gene list: CPC006 NOMO1 6H-ct-200783-10.0
Species: Homo sapiens
Database: Enrichr library LINCS L1000 Chem Pert
Set type: genes differentially expressed after treatment with a drug or compound
Resource: https://clue.io/

Up-regulated or higher (136):
ACAA2, ADAMTS7, ADH5, ALG12, ANXA2P1, AP2S1, APBA1, ARHGAP35, ARIH1, ASRGL1, ATP6V0A1, ATXN2L, BMP10, BRD3OS, BSPRY, C1orf35, C5, CDH3, CEP68, CEP76, CLDN15, CLU, COCH, COL16A1, CPD,
CPN2, CTAGE1, CTNNAL1, CYP2R1, CYP2W1, CYP51A1, DAP, DDX28, DICER1, DKFZP434A062, DMWD, DNASE2, DTL, DTX2, EN1, ENSA, EPOR, ERG, ERLIN1, ETV2, EXT1, FBXO9, FOXC2, FOXM1, FZD7,
GALNT10, GOLGA2, GRID2, GRK6, HINT1, HNF4G, HNRNPA3, HSP90B1, HSPG2, HTR5A, HUNK, HUS1, IFNW1, IFT122, IFT81, IGF1R, IGHM, IL17RC, IL27RA, IMPDH1, INF2, IPO7, ISYNA1, ITCH, ITGA4,
ITPR1, KAT8, KIAA0894, KLHL21, LIN7A, MAP2K2, MARS1, MEIS3P1, MELK, MIA2, MT1G, MTMR7, NBR1, NCR3, NOX4, NPAS2, NPHS2, NREP, OR10H2, ORC1, PATJ, PAX8, PHGDH, PKP3, PLCE1,
POLE2, POU3F2, PPFIBP2, PPIA, PRC1, PRKCI, PRNP, PSMD10, PTK2B, PTMA, RETREG2, RPAP3, RRN3, RTN3, SLC14A2, SLC19A4P, SLC27A3, SMC3, ST8SIA2, SYNRG, TAF4, TBC1D1, TBX10, TCF12, TCP10L3,
TFDP1, TG, TIMP3, UBE2C, VEGFA, XK, ZNF132, ZNF586, ZNF93, ZNRF4, ZRSR2

Down-regulated or lower (85):
- GUSBP11 (GUSB pseudogene 11)
- EEF1D (eukaryotic translation elongation factor 1 delta)
- GABRA4 (gamma-aminobutyric acid type A receptor subunit alpha4)
- DFFB (DNA fragmentation factor subunit beta)
- GALR3 (galanin receptor 3)
- RAB27A (RAB27A, member RAS oncogene family)
- ALOX5AP (arachidonate 5-lipoxygenase activating protein)
- IFNA2 (interferon alpha 2)
- CD81 (CD81 molecule)
- ZNF451 (zinc finger protein 451)
- ZMYM2 (zinc finger MYM-type containing 2)
- BUB1 (BUB1 mitotic checkpoint serine/threonine kinase)
- DAG1 (dystroglycan 1)
- NET1 (neuroepithelial cell transforming 1)
- SLC26A1 (solute carrier family 26 member 1)
- NR5A1 (nuclear receptor subfamily 5 group A member 1)
- NOP14-AS1 (NOP14 antisense RNA 1)
- BAHD1 (bromo adjacent homology domain containing 1)
- PHAF1 (phagophore assembly factor 1)
- BMP3 (bone morphogenetic protein 3)
- ZNF821 (zinc finger protein 821)
- ARPC2 (actin related protein 2/3 complex subunit 2)
- CHRNG (cholinergic receptor nicotinic gamma subunit)
- GATA3 (GATA binding protein 3)
- QTGAL (queuosine-tRNA galactosyltransferase)
- GNL3L (G protein nucleolar 3 like)
- PIK3C3 (phosphatidylinositol 3-kinase catalytic subunit type 3)
- INHBA (inhibin subunit beta A)
- CYP2A7 (cytochrome P450 family 2 subfamily A member 7)
- ELK4 (ETS transcription factor ELK4)
- C2 (complement C2)
- STAT5B (signal transducer and activator of transcription 5B)
- ICAM3 (intercellular adhesion molecule 3)
- NR1H2 (nuclear receptor subfamily 1 group H member 2)
- IER3 (immediate early response 3)
- AKAP1 (A-kinase anchoring protein 1)
- OR2W1 (olfactory receptor family 2 subfamily W member 1)
- BRCA2 (BRCA2 DNA repair associated)
- LAMB4 (laminin subunit beta 4)
- CAST (calpastatin)
- CD59 (CD59 molecule (CD59 blood group))
- CTNND1 (catenin delta 1)
- CALML5 (calmodulin like 5)
- DNAI2 (dynein axonemal intermediate chain 2)
- DDX3X (DEAD-box helicase 3 X-linked)
- RECK (reversion inducing cysteine rich protein with kazal motifs)
- TRIM23 (tripartite motif containing 23)
- ABHD2 (abhydrolase domain containing 2, acylglycerol lipase)
- CD3E (CD3 epsilon subunit of T-cell receptor complex)
- XBP1 (X-box binding protein 1)
- MVB12B (multivesicular body subunit 12B)
- ARID5B (AT-rich interaction domain 5B)
- ADRB3 (adrenoceptor beta 3)
- MAPKAPK2 (MAPK activated protein kinase 2)
- FPGS (folylpolyglutamate synthase)
- SMARCC1 (SWI/SNF related BAF chromatin remodeling complex subunit C1)
- OPRM1 (opioid receptor mu 1)
- DSP (desmoplakin)
- ATXN7L1 (ataxin 7 like 1)
- SMNDC1 (survival motor neuron domain containing 1)
- HSD17B11 (hydroxysteroid 17-beta dehydrogenase 11)
- PPP1R17 (protein phosphatase 1 regulatory subunit 17)
- NRIP1 (nuclear receptor interacting protein 1)
- HCG4B (HLA complex group 4B)
- ZNF862 (zinc finger protein 862)
- DNAJC22 (DnaJ heat shock protein family (Hsp40) member C22)
- CEP83 (centrosomal protein 83)
- NUS1P3 (NUS1 pseudogene 3)
- ARAP2 (ArfGAP with RhoGAP domain, ankyrin repeat and PH domain 2)
- FOXF1 (forkhead box F1)
- CNOT4 (CCR4-NOT transcription complex subunit 4)
- GZMB (granzyme B)
- BNC2 (basonuclin zinc finger protein 2)
- ZNF83 (zinc finger protein 83)
- NFKB2 (nuclear factor kappa B subunit 2)
- CHD3 (chromodomain helicase DNA binding protein 3)
- CAPN9 (calpain 9)
- NRF1 (nuclear respiratory factor 1)
- FAM50A (family with sequence similarity 50 member A)
- CCHCR1 (coiled-coil alpha-helical rod protein 1)
- CIB2 (calcium and integrin binding family member 2)
- PGRMC1 (progesterone receptor membrane component 1)
- TGFBR2 (transforming growth factor beta receptor 2)
- EPHX2 (epoxide hydrolase 2)
- ANKRD12 (ankyrin repeat domain 12)
